Organism: Homo sapiens
Source: Harmonizome dataset Tahoe Therapeutics Tahoe 100M Perturbation Atlas
Set type: drug perturbation
Association: gene-drug perturbation associations by differential expression of gene following drug perturbation
Measurement: gene expression by RNA-seq

Increased expression (100):
VIM AREG PDE4D ANKRD12 GAPDH EEF2 TXNRD1 ZBTB20 SLC38A2 DCBLD2 TMEM41B CUBN NCEH1 PHLDA1 PDE4B RTN4 ERRFI1 EIF2S2 KLF6 MTAP MKI67 ATP11A VCL CEP95 PDK4
NR2F1 DLGAP1 BRWD3 RASSF8 UAP1 RPL12 EGLN1 RPL37 NRXN3 MYL12A ARL5B TNFRSF10B GOLT1A ZFYVE16 ADGRG6 EDN1 NEK7 FTH1 RB1CC1 RNF128 RPLP0 TIGAR YES1 TM4SF1 FGF20
NFE2L1 XPOT TOP2A FHIP1A PCDH18 PAX6 ESCO1 ITSN2 TFDP2 CDK19 JMJD1C CLDN1 COG5 KIF5B BTBD10 RACK1 OXR1 KIAA1328 TGIF1 BCKDHB TWF1 PFN1 THUMPD2 SESN2 SEC22A
LMO7 SPRED1 CXADR RRAS2 EIF1 PIK3CA PSMA7 GPR180 SEPHS2 SP3 MACROD2 SCAMP1 DLC1 WDR41 PRKN MEF2C SLC49A4 NR5A2 NIPSNAP2 EPS15 MAP1B GPR15 SPRED2 ITGB1 BARD1

Decreased expression (100):
HSP90AA1, NLGN1, PTMA, HSP90B1, TMSB10, HSP90AB1, HMGA2, SCD, NAP1L1, HNRNPA2B1, PPP6R3, ZFAND3, HERC4, USP34, HNRNPU, ROBO2, ACTG1, HSPD1, LRPPRC, EHBP1, TRIO, RAB7A, ADIPOR2, SYT1, FXR1,
HSPA9, RASAL2, LUC7L3, NHSL1, AKAP12, EIF4G3, MACF1, CANX, HSPA5, TBL1XR1, RPS3, PA2G4, RERE, NUCKS1, AHNAK, DEK, SERPINB2, HNRNPH1, SEMA3C, CALR, NUFIP2, DST, U2SURP, KDM2A, INTS6,
FNDC3B, ERO1A, AFF4, HMGB1, PTGES3, ZCCHC7, BIRC3, SRGAP1, KMT2E, KRR1, PITPNC1, IGF2BP3, SLC38A1, PCDH7, VTI1A, MAP4, ERC1, ANKHD1, DIP2B, FUS, SLC2A3, HNRNPD, PTK2, DNAJA1, HSPA4,
ENO1, SPDYA, ARID1B, DYRK1A, ASXL1, AGAP1, YAP1, TBC1D5, CELF2, RLF, ARID4B, H1-0, PSMD14, TFRC, PTMS, PDIA6, WAC, HDGF, PABPC1, PRIM2, CUX1, RBM25, CHD4, USP14, KDM4C

Gene set: Flutamide_A-427
Flutamide perturbation in A-427 cell line (Tahoe Therapeutics)
